Genes Changed In Corpus Callosum Of BN Vs BACHD Mice PMID31015293
Mus musculus, Enrichr library HDSigDB Mouse 2021

Study: PMID:31015293
Set type: gene signatures collected for Huntington's disease research
Resource: https://www.hdinhd.org/

Genes (418):
Plekha1, Syngr1, Rtn2, Gfra4, Atp1a3, Golga7, Vegfb, Fam98c, Chst3, Nup188, C1qtnf4, Kmt5a, Igfbp6, Thy1, Kcnc1, Clstn3, Fpgt, Dlgap4, Ankrd33b, Rap1gap2, Ppfia3, Mal, Kcnq2, Sh2d3c, Nup214,
Mobp, Rnf208, Kcnab2, Nrgn, Cnih2, Zmat4, Cend1, Fndc4, Kcnj9, Emx1, Fam131a, Zic4, Inpp5e, Mical2, Palm, Slc8a2, Rims3, Cit, Rimbp2, Tut4, Fxyd7, Camk2n2, Bend6, Gdf1, Kcnc4,
Vwa5b2, Syn1, Scrt1, Ypel4, Adarb1, Cracd, Unc13a, Nudt4, Drc5, Picalm, Hk1, Syt13, Cnksr3, Septin5, Itpka, Impdh1, Papss1, Prps2, Begain, Eomes, Syngr3, Dlg4, Vamp1, Secisbp2l, Rasl10a,
Emilin2, Arhgdig, Sptbn2, Casz1, Nom1, Rph3a, Sema7a, Ankrd13d, Rnf13, Edil3, Tmem191, Fbxo41, Nrsn1, Ctxn1, Tmcc3, Eno2, Lrrc73, C1ql2, Dlgap3, Cep97, Lrtm2, Ing2, Pacsin1, Sparcl1, Clic4,
Nvl, Dnm1, Cyp26b1, Uap1l1, Cpne9, Psat1, Cplx1, Dact2, Camk2g, Grk2, Rpl38, Mapk11, Meg3, Lpcat4, Chpf, Calb2, Tmeff2, Mgst3, Inpp5j, Robo3, Sptbn4, Eef1a2, Tmem25, Jam3, Epha10,
Rapgef1, Kcnab3, Coro6, Sncb, Piga, Cx3cl1, Slc44a1, Fabp3, Camk2n1, Reep2, Pi4ka, Iglon5, Cltb, Ccdc136, Uhmk1, Mns1, Slc25a18, Kctd17, Syt7, Ccp110, Cck, Scn1b, Ypel2, Kank3, Stx1a,
Crtc1, Vps4b, Lima1, Prkar1b, Gng13, Kcnh3, Rbfox3, Pde4a, Bcar3, Kcnc3, Gpr107, Iqsec3, Nelfe, R3hdm2, Neurl1b, Cntnap1, Chrd, Cnih3, Srrm3, Imp3, Ccdc184, Rell2, Snx33, Focad, Plxdc1,
Dipk1b, Pvalb, Insyn1, Map3k9, Ttc7b, Fzd7, Gpr162, Gnai1, Lime1, Rreb1, Cuedc2, Grina, Klc2, Trim36, Slc12a2, Necab3, Rps6kl1, Enpp4, Abcg4, Elapor1, Carmil2, Cacna1h, Mroh1, Inha, Strn,
Gfod1, Arhgef25, Bmerb1, Miat, Gapdhrt2, Rab3a, Drap1, Cabp1, Kcns1, Tmed2, Baiap2, Mast2, Kcnmb4, Ermn, Fbxw7, Gjc3, Ptp4a1, Tlcd3b, Cacng3, Insm1, Trim59, Prom1, Tmem145, Cpox, Stx1b,
Adipor2, Hivep2, Gprin1, Sh3bp1, Btbd2, Chga, Mllt10, Dlk1, Actl6b, Camk2a, Fmnl1, Anp32e, Tubg2, Cldn5, Rtn4r, Fsd1, Sgsm3, Atp6v0a1, Cxcl14, Tgfa, Cfl2, Abcc8, Reln, Tuba4a, Cdh19,
Galnt9, Epop, Nipa1, Mamdc2, Ccdc92b, Plch2, Brsk1, Trim13, Pld3, Sult4a1, Ankrd34a, Mpped1, Arhgap44, Endod1, Cyp46a1, Pign, Aspa, Sgtb, Lynx1, Arrdc3, Lsamp, Vamp2, Wdpcp, Cep170b, Ensa,
Slc30a3, Kat2b, Rapgefl1, Prkcd, Gng3, Rnf157, Rusc1, Tmem179, Mtus1, Agap3, Sirt3, Cdc37l1, Dact1, Kcnj11, Mcf2l, Gab1, Dmtn, Kalrn, Stac2, Emc9, Baalc, Pdlim7, Dgkz, Camta2, Telo2,
Trim46, Nefh, Smyd2, Celsr3, Gnai3, Efhd2, Lamp2, Pcnx2, Snph, Fip1l1, Cfap44, Clec2l, Grin2c, Sema4d, Ncoa6, Cacna1c, Vangl1, Tmem151b, Clk4, Diras1, Prr36, Snx32, Paics, Cacnb3, Atp2b2,
Ssbp4, Plekhg5, Stmn3, Grik5, Crhr1, Ppp1r15b, Ptms, Daam1, Inka2, Klhdc3, Ccdc149, Adgrb2, Lrp6, Stxbp1, Tspan2, Rab11fip5, Esam, Cnot6, Rcbtb1, Faim2, Slc6a17, Rbpj, Degs1l, Lin7b, Trank1,
Ier5l, Snrpn, Unc5a, Grin1, Psd, Scn8a, Tubb3, Rab6b, Synpo, Atcay, Syt12, Plp1, Ap3b2, Mettl16, Sccpdh, Sema6b, Adam15, Gjb6, Rdx, Clstn1, Stxbp3, Abhd8, Cdk5r2, Npas1, Rnaseh2c,
Dnajc27, Hlf, Fam163b, Ina, Phospho1, Ncs1, Arrb1, Kifc2, Nat8l, Sptan1, Snx21, Sidt1, Cav1, Snhg11, Trpm2, Anln, Pip5k1c, Ufm1, Extl1, Map3k10, Mtmr2, Grid1, Jph3, Rhbdl1, Panx2,
Dagla, Sipa1l1, Adcy1, Cckbr, Tagln3, Pitpnm3, Ptprn, Podxl2, Lactb2, Npy, Tshz2, Myh7b, Pcsk2, Matk, Slc12a5, Cacng2, Tmem278, Tmem240
